Gene set: CPC006 PL21 6H-BRD-K71726959-122.55
Species: Homo sapiens
Database: Enrichr library LINCS L1000 Chem Pert
Set type: genes differentially expressed after treatment with a drug or compound
Resource: https://clue.io/

Up-regulated or higher (125):
ABAT ACAA2 ADCK2 AFF1 AGL AGRN AHCYL2 ALDH3A2 ALOX5AP APOA1 ARHGDIA ARIH1 ARSD ARTN ASPH ATP6V0A1 B4GALT7 BMP10 BTBD7 C6orf62 CACTIN CALCRL CALU CCDC33 CCDC40
CCNC CD36 CDC14B CHML CHRNB3 CIB2 CIZ1 CLDN15 CLIP1 CLTA CMTM6 COCH COPS7B COPS8 COPZ1 CPS1-IT1 CXCR4 CYP1A2 CYP51A1 DCAF11 DCP1A DCPS DDX10 DDX28 DDX31
DLEC1 DMWD DPT DRD1 DSG2 ENPP1 EPHA3 EPHX2 EPOR ERG HSPG2 HUNK HUS1 IDH3A IDUA IFNGR1 IGFBP1 IL12A INO80B ITCH ITGB3 KCNJ16 KERA KLK3 LSM14A
MAB21L1 MRPL24 NAP1L1 NAXD NEDD4L NOTCH1 NOX1 NPAS1 NPEPL1 NPRL3 NR0B1 NR0B2 NR2F6 NRSN2 NRTN NUP188 ODAD2 PATJ PAX8 PIGF PMPCA PNLIPRP2 POU3F2 PREPL PRNP
PTPRB PXN RAB15 RAB3GAP2 RARB RBCK1 REEP4 RNMT RTN3 SKP1 SLC14A2 SRCAP ST3GAL6 TBC1D1 TBC1D13 TCOF1 TEF TGM2 TRIM13 TRPM3 WASHC3 WFDC8 ZNF451 ZWILCH ZXDC

Down-regulated or lower (87):
- CCR9 (C-C motif chemokine receptor 9)
- GALNT10 (polypeptide N-acetylgalactosaminyltransferase 10)
- FST (follistatin)
- BECN1 (beclin 1)
- FXR2 (FMR1 autosomal homolog 2)
- OSGIN1 (oxidative stress induced growth inhibitor 1)
- EPB41L2 (erythrocyte membrane protein band 4.1 like 2)
- CLEC1B (C-type lectin domain family 1 member B)
- ESRRA (estrogen related receptor alpha)
- MIF (macrophage migration inhibitory factor)
- MELK (maternal embryonic leucine zipper kinase)
- GNAT1 (G protein subunit alpha transducin 1)
- AOX1 (aldehyde oxidase 1)
- GATA3 (GATA binding protein 3)
- NUP153 (nucleoporin 153)
- MTERF3 (mitochondrial transcription termination factor 3)
- BBX (BBX high mobility group box domain containing)
- PRKD2 (protein kinase D2)
- ALDOA (aldolase, fructose-bisphosphate A)
- HFE (homeostatic iron regulator)
- ASGR2 (asialoglycoprotein receptor 2)
- ARF1 (ARF GTPase 1)
- GALE (UDP-galactose-4-epimerase)
- YJU2 (YJU2 splicing factor homolog)
- GNA11 (G protein subunit alpha 11)
- CYLD (CYLD lysine 63 deubiquitinase)
- ZNF862 (zinc finger protein 862)
- COASY (Coenzyme A synthase)
- DPY19L2P2 (DPY19L2 pseudogene 2)
- CENPC (centromere protein C)
- NPEPL1 (aminopeptidase like 1)
- CHMP6 (charged multivesicular body protein 6)
- IGHM (immunoglobulin heavy constant mu)
- SLC38A6 (solute carrier family 38 member 6)
- NRAS (NRAS proto-oncogene, GTPase)
- RBFOX1 (RNA binding fox-1 homolog 1)
- PSMB10 (proteasome 20S subunit beta 10)
- CHL1 (cell adhesion molecule L1 like)
- ESRRG (estrogen related receptor gamma)
- ARRB2 (arrestin beta 2)
- JUN (Jun proto-oncogene, AP-1 transcription factor subunit)
- ASRGL1 (asparaginase and isoaspartyl peptidase 1)
- HTATSF1 (HIV-1 Tat specific factor 1)
- AKR7A3 (aldo-keto reductase family 7 member A3)
- CHMP1B (charged multivesicular body protein 1B)
- EML3 (EMAP like 3)
- DTNA (dystrobrevin alpha)
- PLOD3 (procollagen-lysine,2-oxoglutarate 5-dioxygenase 3)
- H3-3B (H3.3 histone B)
- RBM15B (RNA binding motif protein 15B)
- FSHB (follicle stimulating hormone subunit beta)
- ANKRD36BP2 (ankyrin repeat domain 36B pseudogene 2)
- ATP6V1D (ATPase H+ transporting V1 subunit D)
- CEP97 (centrosomal protein 97)
- FOXI1 (forkhead box I1)
- RAB21 (RAB21, member RAS oncogene family)
- GOLGA2 (golgin A2)
- FEV (FEV transcription factor, ETS family member)
- ZFPL1 (zinc finger protein like 1)
- PLS1 (plastin 1)
- GZMB (granzyme B)
- ALDH9A1 (aldehyde dehydrogenase 9 family member A1)
- ATP2C1 (ATPase secretory pathway Ca2+ transporting 1)
- TSPAN3 (tetraspanin 3)
- CTNNA1 (catenin alpha 1)
- DKC1 (dyskerin pseudouridine synthase 1)
- CDK10 (cyclin dependent kinase 10)
- ASH1L (ASH1 like histone lysine methyltransferase)
- BCL7A (BAF chromatin remodeling complex subunit BCL7A)
- ACOT7 (acyl-CoA thioesterase 7)
- CCDC144A (coiled-coil domain containing 144A)
- DIAPH1 (diaphanous related formin 1)
- FBP2 (fructose-bisphosphatase 2)
- GHRHR (growth hormone releasing hormone receptor)
- DNPH1 (2'-deoxynucleoside 5'-phosphate N-hydrolase 1)
- ZNHIT2 (zinc finger HIT-type containing 2)
- HSPH1 (heat shock protein family H (Hsp110) member 1)
- SNX3 (sorting nexin 3)
- CDK1 (cyclin dependent kinase 1)
- CAPN1 (calpain 1)
- KNOP1 (lysine rich nucleolar protein 1)
- AVIL (advillin)
- RPS6KA1 (ribosomal protein S6 kinase A1)
- ANG (angiogenin)
- H2BC8 (H2B clustered histone 8)
- ATP11B (ATPase phospholipid transporting 11B (putative))
- ARID5A (AT-rich interaction domain 5A)
